Organism: Homo sapiens
Source: Enrichr library MCF7 Perturbations from GEO
Set type: genes differentially expressed in MCF7 cells after a perturbation
Resource: http://www.ncbi.nlm.nih.gov/geo/

Up-regulated or higher (268):
AARS1 ACTB ACTG1 ADAR ADI1 ADIPOR2 ADNP ALYREF AMIGO2 ANAPC11 ANKRD50 ANP32A ANP32B ANP32E APEX1 ARL4A ARL6IP1 ARL6IP5 ARMCX1 ARMCX6 ASNSD1 ATIC ATP1B1 ATP5F1A ATXN7L3B
AURKA BAMBI BASP1 BCAS2 C2CD5 C2orf69 CAMLG CBX1 CCNG1 CCT3 CCT4 CCT5 CCT6A CDC20 CDC25B CDV3 CEACAM6 CKS1B COX6C COX7C CS CSE1L CYB561 DARS1 DBI
DCAF6 DHX15 DKC1 DNAAF2 DSP DUT EEF1A1 EEF1A1P9 EEF2 EEIG2 EIF4A1 EIF4A2 ELOVL7 EMP2 EPS8 ESRP1 FAM217B FAU FBL FEN1 FTH1 FUT8 GAPDH GCH1 GFRA1
GGCT GINS1 GNA13 GNAS GNPNAT1 GPD1L GPI GPX4 GRHL2 H2AZ1 H2BC12 H3-3B H3P6 H4C3 HINT1 HIPK1 HLTF HMGB1 HMGB2 HMGB3 HMGN1 HMGN2 HMGN3 HMMR HNRNPA0
HNRNPA1P10 HNRNPAB HSPD1 HUWE1 IARS1 IARS2 IER2 IER3 IMPDH2 INTS13 INTS8 IRX3 IRX5 KCNK6 KIF20A KPNB1 KRT18 KYNU LGALS1 LINC00052 LINC01003 LMNB1 LRR1 MCM2 MEST
METAP1 MGME1 MRFAP1 MRPL3 MRPL9 MRPS24 MSH2 MT-ATP6 MT-CO1 MT-CO2 MTCH2 MTHFD1 MTMR4 MYL6 MYO5C MZT2A NACA NAP1L1 NBPF14 NDUFC1 NDUFS6 NEDD1 NFKBIA NICOL1 NME1-NME2
NONO NOP58 NPM1 NUCKS1 NUP107 OXA1L PABPC1 PCBP1 PDCD10 PIAS3 PLK2 PLP2 PNPT1 POLR2G PPIA PPIF PPM1D PPP1CC PRC1 PRKAR1A PRMT6 PRR11 PRR13 PTGES3 PTMA
PTTG1 RACK1 RAD51C RASGRP1 RCC2 RFC4 RHOBTB3 RND3 ROBO1 RPL12 RPL13A RPL18 RPL23A RPL24 RPL26 RPL3 RPL30 RPL32 RPL34 RPL36A RPL37A RPL39 RPL4 RPL41 RPL7A
RPL7L1 RPL8 RPLP2 RPS15A RPS16 RPS18 RPS19 RPS2 RPS20 RPS21 RPS27A RPS29 RPS3A RPS4X RPS5 RPSA RRM2 RRP1B RUMY4 SACK1B SCD SDHA SEPHS1 SERBP1 SERF2
SERPINH1 SET SFN SKA2 SLC25A3 SLC25A5 SLC39A6 SMIM15 SNHG1 SNHG19 SNHG6 SNHG8 SNRPD2 SNRPF SNRPG SOX4 SRP9 SRSF1 SRSF2 STARD3NL SULF1 TDP2 THAP12 TMEM14A TPT1
TPX2 TRIP13 TRMT112 TRMT5 TUBA1B TUBA1C TUBD1 UBA52 UBB UBC WDR12 YTHDF1 YWHAE ZFP36L2 ZFP62 ZNF146 ZNF367 ZWINT

Down-regulated or lower (332):
SLC1A5, AMZ2, SYNGR2, MALAT1, CEBPB, MT-ND2, NACA4P, BLOC1S2, LASP1, CD81, JUP, UFD1, TMED9, UBE2S, USP32P2, CTSH, SEC22B, FUNDC1, TNFRSF12A, TUBB, AMOTL2, SMIM14, ENO1, ATP5PF, ERH,
MRPL33, DYNLT1, RBMS1, HIF1A, ANXA2, ATP5F1B, LITAF, HACD2, ATP6V0B, HSPE1, TUBB4B, TMEM258, RNF139, MAD2L1, ADRM1, OST4, TUBA1A, KIAA0894, GHITM, COX6B1, ATP5MK, UBE4A, PSMA6, MIF, KRT10,
ELOC, STUB1, NQO1, PFDN4, ATP6V1F, NDUFB9, COXFA4, SAC3D1, UQCRH, ZFAND2A, NSA2, LUZP6, RNF11, FXYD3, MRPL49, CSDE1, PARD6B, RPL36, CFL1, TCEAL4, AGR3, ATP5F1E, CCNC, CDKN1B, BEX3,
SLBP, RPL5, TAGLN2, HNRNPA1, FDFT1, SYTL2, MAP1LC3B, MMADHC, TCEAL3, WDR82, RCN2, BRK1, COPS5, TMED7, WDR45B, CDIPT, PTRHD1, TOMM7, TUFT1, ATP5MG, CDH1, RAB1B, RIOK3, ISOC1, ARPC3,
SUMO2, NDUFB4, FUBP3, SPCS1, PNP, COX8A, PSMC1, TKT, TXN, KPNA2, COX14, RPS14P3, G6PD, SELENOS, SOD1, CETN2, C1D, TMEM126A, ETFA, CNIH1, CWC15, GDF15, NPTN, NDUFV2, CHURC1,
ENOPH1, PRSS23, ATP6V1A, SERINC5, ZFYVE21, RPL11, PTRH2, PSMC3, OSTC, ISCU, GABARAPL2, RPS27L, SRP19, METTL2A, CAPZB, MOB4, NANS, GLO1, MTCH1, SEC61G, GLUL, DYNLT3, TXNDC9, MANSC1, MYL12A,
KRT19, MGP, MED10, SAT1, PGK1, MYC, KLF4, SEC61B, C19orf53, S100A6, EMC2, TPD52L2, ANXA2P2, LTAP1, ZNG1A, SNRPB2, SHCBP1, PSMB3, CLTA, TCEAL1, PSMA1, ARF1, CCT8, CBX3, ID3,
TIMCC, S100A11, ID1, SNRPA1, CSNK2B, SUB1, PGAM1, RPS8, RHPN2, POMP, STIP1, TVP23B, ATP6AP1, KRT8, POLE3, ATP6V1G1, RPN1, MICU2, DYNC1I2, BCAS3, THOC7, RAMAC, KTN1, TMEM14C, RPL27,
NRIP1, GTPBP4, PSMC5, SKP1, ARPC1B, SLC35A1, SYPL1, MFSD1, PRDX1, EFR3A, TATDN1, FTL, SUCO, KDELR2, TIGAR, PSMC6, TIMP3, REEP5, PMEPA1, RTN4, POLR2J, ZSWIM6, RSL24D1, AP3S1, HSPA8,
CCND1, S100A10, ADIPOR1, CHMP2B, BZW1, SCOC, PFDN5, UGDH, MT-CO3, DPM1, LAMTOR5, AUP1, VAMP8, PPIC, RAB31, C14orf119, ZNG1F, CUTA, UBA2, TUBB3, SLIRP, TMA7, EID1, HSPA1B, CAV1,
FOXC1, TPI1, CAPZA1, EEF1B2, CDKN1A, RNASEK, UQCR11, HSPB1, CAPNS1, SELENOF, KARS1, FTH1P5, RPS6KB1, S100A14, CD63, ABRACL, SSR4, MDH2, ERRFI1, MRPS28, TMEM64, SERINC1, NME1, AHSA1, SDC4,
RBM3, ATP5MJ, ATOX1, XBP1, HSP90AA1, DNAJA1, EIF3CL, RPL29, ARPC5L, DYNLL1, SRP14, ARF4, NDUFB1, MKNK2, SLC25A39, PSMA4, GNG10, COX5B, NDUFAB1, RPL18AP3, TGFBI, CAP1, PHLDA2, ARRDC3, RPS17,
EIF3M, PTMAP5, DNAJB6, H2AC19, NEDD8, DSTN, CHMP5, PRDX2, SDCBP, ACTL6A, ID2, NMD3, PAPSS2, RPL6, UQCRQ, C19orf33, ZC3H15, KIAA1191, NHP2, TOMM5, HSPA1A, TOB1, NDUFB3, CKS2, S100P,
EMC6, IFI6, ENSA, GPRC5A, CMC1, ARPC2, CYC1

Gene set: NME1 siRNA 48 hrs GSE53668 mcf7:233
Study: GSE53668
